# OSCAR

Organism: Homo sapiens
Source: Harmonizome dataset LINCS L1000 CMAP CRISPR Knockout Consensus Signatures
Set type: gene perturbation
Association: gene-gene associations by differential expression of gene A following perturbation of gene B
Measurement: gene expression by L1000 assay

osteoclast associated, immunoglobulin-like receptor. Osteoclasts are multinucleated cells that resorb bone and are essential for bone homeostasis. This gene encodes an osteoclast-associated receptor (OSCAR), which is a member of the leukocyte receptor complex protein family that plays critical roles in the regulation of both innate and adaptive immune responses. The encoded protein may play a role in oxidative stress-mediated atherogenesis as well as monocyte adhesion. Multiple alternatively spliced transcript variants encoding different isoforms have been found for this gene. [provided by RefSeq, Aug 2013] (NCBI Entrez Gene Database, 126014)

Increased expression (249):
IFI27, IFI44L, IFI6, IFIT1, ISG15, IFI44, MX1, TNFSF10, ATF3, GNAS, MX2, IFIT3, RSAD2, CAMK2N1, XIC, LGALS3BP, OAS1, OAS2, EEF1A2, DUSP5, HERC5, STOM, XAF1, BST2, HERC6,
RTN2, OAS3, HOXB7, CXCL8, MAF, S100P, TENT5A, GALC, H2AC6, MS4A3, IER5, CEACAM6, CDA, DHRS9, CITED2, UBE2E1, GPX3, SMC1A, TGM2, INAVA, CXCL10, H2BC5, DEFB1, SMAD3, RBM47,
L1CAM, REG1A, PBLD, DDX60, MGLL, LCN2, IVNS1ABP, REG1B, ADAT1, HMOX1, NR4A2, PRSS21, TCN1, FOSB, TDRD7, FOLR1, FOSL2, AOC1, BCL3, RNASE3, STXBP2, GPM6A, VAMP8, EGR2, ITGA3,
RIGI, UCP2, CA2, DEFA4, IFI35, PCLAF, MLLT3, KCNK3, DYNLL1, SLC7A7, HBD, H1-2, RB1, FOXF1, GRB7, MAFF, PDZK1IP1, SP110, CLC, PLAT, MBOAT7, KYNU, ALOX5AP, SCARB2, IFIT5,
CASP10, TAL1, BLVRB, STAT1, LAMP3, PTPRO, NIBAN1, REEP5, RAB11FIP1, PKM, KCNJ16, BLTP2, LY6E, SAMSN1, GALNT12, PODXL, NRCAM, MVP, KLF4, RAB9A, PLXNB2, NCOA4, LITAF, GALNT14, GATM,
AFF1, BIRC3, CRISP3, CLTB, IL1B, ERAP2, CHMP5, PROM1, RNASE2, GGT1, GNS, SLC3A1, CHGB, NR4A3, CENPU, ZMAT3, PARP12, AGRN, PPM1D, CHMP4A, CXCL11, ST13, ANXA3, CXCL2, BIK,
IFIT2, ARID4B, MELK, PLSCR1, SV2B, SORT1, ALDOB, RAPGEF2, C1orf115, AHSP, CDC42, OASL, PDGFC, FYB1, GADD45A, RPS27L, PIP5K1B, CPVL, WFDC1, LGALS13, GNE, FAM13B, MAGEA3, RCAN1, ACE2,
BCL2A1, DNAJA1, S100A12, CASP7, DCTN4, UBE2L6, CTSG, SH3GLB1, REEP1, GATA6, IRF7, USP18, IGF2BP3, MXI1, IGSF3, OLFML2A, ZC3H12A, EPHB2, P4HA2, PIP4K2A, SPATS2L, SLC4A1, SEZ6L2, GIMAP4, SYNGR2,
RHOBTB3, DNAJC6, ABCG2, TENT5C, DEFA5, CCL20, ID2, PPDPF, GTF2H2B, TOB1, MMD, ABCG1, HSPB8, GBP1, PLCL2, C1QA, MITF, FAXDC2, SNAP25, KLF1, MDK, RIOK3, C1orf54, PLIN2, MAP1LC3B,
CXCL3, GBP2, REG3A, FAS, MMP8, CDKN1A, PDLIM1, RHOF, PRKACB, PMEPA1, PLCB1, SRGN, TPM4, MNDA, MGAM, ATXN1, DNAJC15, INSM1, NFKBIE, EGR1, PLK2, BPI, LRRN3, CROT

Decreased expression (250):
RPS4Y1, SFRP4, SIRT3, COMP, HMGCS1, BGN, S100A2, ASPN, SDC1, AEBP1, THBS2, CEL, EIF1AY, CILP, KRT14, CCN2, STK10, KRT5, POSTN, SERPINF1, TAGLN, COL3A1, LRRC15, KDM5D, ALDH1A1,
MMP2, PCOLCE, MGP, ELN, PTGIS, TLCD3A, AZGP1, SCUBE2, FABP4, SPARC, COL5A2, PDGFRL, IGFBP2, COL11A1, KRT17, THBS4, CXCL14, SCGB2A1, AKR1C3, ISLR, DHCR24, SERPINE2, OXA1L, C3, MFAP2,
TARDBP, SPRR1B, SERPINB5, GLUL, MT1E, CTSK, SFRP1, AURKB, KRT16, GAS1, UAP1, COL1A2, COL16A1, CD52, LTB, FBLN1, SULF1, ID1, WFDC2, FBXO21, SORL1, IFITM2, TSPYL5, SPON1, INHBA,
GSAP, AUTS2, ITGBL1, SNX7, GAL, FBLN2, KRT6A, LEF1, CRABP2, MFAP5, NRN1, NOTCH1, POLR2D, SPRY2, GPX2, GSTT1, OGN, EFEMP1, PLIN1, ADIPOQ, DCN, COQ8A, GNAO1, PGGHG, ZNF423,
SQLE, TMT1A, TXNDC9, TMEM14A, HMGB1, KRT6B, EML3, CD320, LGR5, MXRA7, NTRK2, SPRR1A, CACNA2D2, PLS3, TCF4, C1R, COL10A1, MYH10, MNAT1, POLR2L, CHI3L1, DDX3Y, TMEM41B, FERMT1, TRIM29,
CCL19, HNRNPA3, COL14A1, RAPSN, HAT1, TNNI2, SORBS1, MMP9, CYP1B1, PLEKHJ1, EXPH5, ANKRD10, PRMT3, FKBP10, COL6A2, FABP5, COL5A1, DDHD2, KRT15, SLPI, PXDN, MPZL2, GAS2, LMNB2, PAN2,
SLC27A5, STK39, AK1, SMIM8, VTCN1, HYOU1, GPM6B, KLF5, NKTR, AKR1C1, SYNE3, PDGFRA, LCK, IGF1, SNAI2, SRPX, LRRC17, SMCO4, C11orf71, CYP2A6, TMEM204, ZBTB35, ADD3, CDH1, TMEM267,
FBN2, FGFBP1, AKR1C2, DSC2, CAMKK2, RUFY3, ACTA1, ESR1, ACYP1, ATP6V0E2, RPA3, FUS, ENAH, DLGAP5, GSTA4, CD81, SEPTIN10, ESD, USP9Y, OLFML2B, TRMT11, RRBP1, CFD, C1S, SPARCL1,
MICAL2, KANK1, METRN, PSMD13, UGDH, ELP5, MAD1L1, THY1, TP63, FZD10, DHRS1, ADCY2, MSMO1, ADGRA3, CRABP1, VPS72, DSP, RECQL, COL6A1, RFC5, SYBU, DSG3, NUP160, MT1X, ICMT,
CDC20, IFITM3, SNED1, CHRDL1, GPSM2, ID4, COXFA4L2, MYH11, PLXNB1, LHFPL6, DSCC1, LYZ, MTCL1, CFB, PIMREG, SLC46A3, PAFAH1B3, E2F5, GAS7, ZCCHC24, ZNF395, CLNS1A, POGLUT2, MEF2C, UCHL1

Link: https://ncbi.nlm.nih.gov/gene/126014
